Organism: Homo sapiens
Source: Harmonizome dataset Tahoe Therapeutics Tahoe 100M Perturbation Atlas
Set type: drug perturbation
Association: gene-drug perturbation associations by differential expression of gene following drug perturbation
Measurement: gene expression by RNA-seq

Increased expression (100):
- VEGFA (vascular endothelial growth factor A)
- FAT1 (FAT atypical cadherin 1)
- LMO7 (LIM domain 7)
- EZR (ezrin)
- EEF2 (eukaryotic translation elongation factor 2)
- SLC12A2 (solute carrier family 12 member 2)
- MYO1E (myosin IE)
- MYH9 (myosin heavy chain 9)
- DSPP (dentin sialophosphoprotein)
- P4HA1 (prolyl 4-hydroxylase subunit alpha 1)
- AFF1 (ALF transcription elongation factor 1)
- HNRNPA1 (heterogeneous nuclear ribonucleoprotein A1)
- SPTBN1 (spectrin beta, non-erythrocytic 1)
- APP (amyloid beta precursor protein)
- HSPA8 (heat shock protein family A (Hsp70) member 8)
- PLEC (plectin)
- NUMA1 (nuclear mitotic apparatus protein 1)
- MACF1 (microtubule actin crosslinking factor 1)
- MUC13 (mucin 13, cell surface associated)
- SVIL (supervillin)
- CD55 (CD55 molecule (Cromer blood group))
- RPL3 (ribosomal protein L3)
- MYO5B (myosin VB)
- EXT1 (exostosin glycosyltransferase 1)
- SRRM2 (serine/arginine repetitive matrix 2)
- MT2A (metallothionein 2A)
- ITGA6 (integrin subunit alpha 6)
- HSP90B1 (heat shock protein 90 beta family member 1)
- TGFBR3 (transforming growth factor beta receptor 3)
- KRT18 (keratin 18)
- MYH14 (myosin heavy chain 14)
- PPP1R15A (protein phosphatase 1 regulatory subunit 15A)
- NCOR2 (nuclear receptor corepressor 2)
- P4HB (prolyl 4-hydroxylase subunit beta)
- MYO18A (myosin XVIIIA)
- ANXA1 (annexin A1)
- PABPC1 (poly(A) binding protein cytoplasmic 1)
- ONECUT3 (one cut homeobox 3)
- KCNK1 (potassium two pore domain channel subfamily K member 1)
- CRIM1 (cysteine rich transmembrane BMP regulator 1)
- BACE2 (beta-secretase 2)
- UNC13B (unc-13 homolog B)
- GAREM1 (GRB2 associated regulator of MAPK1 subtype 1)
- EPHB2 (EPH receptor B2)
- TMC5 (transmembrane channel like 5)
- EMP1 (epithelial membrane protein 1)
- PITPNC1 (phosphatidylinositol transfer protein cytoplasmic 1)
- WHRN (whirlin)
- PARD3B (par-3 family cell polarity regulator beta)
- ERGIC1 (endoplasmic reticulum-golgi intermediate compartment 1)
- TNIP1 (TNFAIP3 interacting protein 1)
- EEF1A1 (eukaryotic translation elongation factor 1 alpha 1)
- TPM3 (tropomyosin 3)
- SET (SET nuclear proto-oncogene)
- B2M (beta-2-microglobulin)
- ETS2 (ETS proto-oncogene 2, transcription factor)
- NFAT5 (nuclear factor of activated T cells 5)
- CEMIP (cell migration inducing hyaluronidase 1)
- LGR4 (leucine rich repeat containing G protein-coupled receptor 4)
- ATF3 (activating transcription factor 3)
- PTPRF (protein tyrosine phosphatase receptor type F)
- MED13 (mediator complex subunit 13)
- LOC112694756 (uncharaterized LOC112694756)
- FOS (Fos proto-oncogene, AP-1 transcription factor subunit)
- GRB10 (growth factor receptor bound protein 10)
- SNX9 (sorting nexin 9)
- KMT2D (lysine methyltransferase 2D)
- JUN (Jun proto-oncogene, AP-1 transcription factor subunit)
- HSPA9 (heat shock protein family A (Hsp70) member 9)
- HUWE1 (HECT, UBA and WWE domain containing E3 ubiquitin protein ligase 1)
- HIVEP2 (HIVEP zinc finger 2)
- KRT8 (keratin 8)
- RNASE12 (ribonuclease A family member 12 (inactive))
- ARHGAP42 (Rho GTPase activating protein 42)
- CCNY (cyclin Y)
- FBXO32 (F-box protein 32)
- MINK1 (misshapen like kinase 1)
- AKAP12 (A-kinase anchoring protein 12)
- RORA (RAR related orphan receptor A)
- PDZD8 (PDZ domain containing 8)
- SLC1A1 (solute carrier family 1 member 1)
- PPDPF (pancreatic progenitor cell differentiation and proliferation factor)
- LOC102724023 (glutamine amidotransferase class 1 domain containing 3B)
- ATP2B1 (ATPase plasma membrane Ca2+ transporting 1)
- SIK3 (SIK family kinase 3)
- CALR (calreticulin)
- TMSB4X (thymosin beta 4 X-linked)
- LMNA (lamin A/C)
- PTPRK (protein tyrosine phosphatase receptor type K)
- KLF6 (KLF transcription factor 6)
- SUPT6H (SPT6 homolog, histone chaperone and transcription elongation factor)
- CLIP2 (CAP-Gly domain containing linker protein 2)
- MBNL1 (muscleblind like splicing regulator 1)
- SEPTIN9 (septin 9)
- FOSB (FosB proto-oncogene, AP-1 transcription factor subunit)
- NT5C3A (5'-nucleotidase, cytosolic IIIA)
- SUN1 (Sad1 and UNC84 domain containing 1)
- AHI1 (Abelson helper integration site 1)
- ST3GAL1 (ST3 beta-galactoside alpha-2,3-sialyltransferase 1)
- SMARCA4 (SWI/SNF related BAF chromatin remodeling complex subunit ATPase 4)

Decreased expression (100):
- HSPA5 (heat shock protein family A (Hsp70) member 5)
- GPRC5A (G protein-coupled receptor class C group 5 member A)
- MDM2 (MDM2 proto-oncogene)
- NPSR1 (neuropeptide S receptor 1)
- TMSB10 (thymosin beta 10)
- RNF43 (ring finger protein 43)
- TNS4 (tensin 4)
- RPS24 (ribosomal protein S24)
- TNFRSF10B (TNF receptor superfamily member 10b)
- GMDS (GDP-mannose 4,6-dehydratase)
- VCL (vinculin)
- SLCO1B3 (solute carrier organic anion transporter family member 1B3)
- GPHN (gephyrin)
- SLC7A11 (solute carrier family 7 member 11)
- BCKDHB (branched chain keto acid dehydrogenase E1 subunit beta)
- GOLGA4 (golgin A4)
- CD46 (CD46 molecule)
- FBXW7 (F-box and WD repeat domain containing 7)
- TPT1 (tumor protein, translationally-controlled 1)
- SCD (stearoyl-CoA desaturase)
- HSD17B12 (hydroxysteroid 17-beta dehydrogenase 12)
- EREG (epiregulin)
- MBD5 (methyl-CpG binding domain protein 5)
- DSCAM (DS cell adhesion molecule)
- MON2 (MON2 regulator of endosome-to-Golgi trafficking)
- ZFAND3 (zinc finger AN1-type containing 3)
- GAPDH (glyceraldehyde-3-phosphate dehydrogenase)
- NALF1 (NALCN channel auxiliary factor 1)
- PCDHB16 (protocadherin beta 16)
- RPL9 (ribosomal protein L9)
- AP3B1 (adaptor related protein complex 3 subunit beta 1)
- PRSS3 (serine protease 3)
- FERMT1 (FERM domain containing kindlin 1)
- HSPD1 (heat shock protein family D (Hsp60) member 1)
- PNISR (PNN interacting serine and arginine rich protein)
- ANTXR2 (ANTXR cell adhesion molecule 2)
- RPS6 (ribosomal protein S6)
- LDHA (lactate dehydrogenase A)
- PRAG1 (PEAK1 related, kinase-activating pseudokinase 1)
- ACTN4 (actinin alpha 4)
- TM9SF3 (transmembrane 9 superfamily member 3)
- PPARG (peroxisome proliferator activated receptor gamma)
- GCC2 (GRIP and coiled-coil domain containing 2)
- MBNL2 (muscleblind like splicing regulator 2)
- USP3 (ubiquitin specific peptidase 3)
- SERINC5 (serine incorporator 5)
- NFIA (nuclear factor I A)
- INSIG1 (insulin induced gene 1)
- EIF4G2 (eukaryotic translation initiation factor 4 gamma 2)
- PERP (p53 apoptosis effector related to PMP22)
- PRELID2 (PRELI domain containing 2)
- NCOR1 (nuclear receptor corepressor 1)
- OGA (O-GlcNAcase)
- RPL5 (ribosomal protein L5)
- SEC24D (SEC24 homolog D, COPII component)
- ATP1B1 (ATPase Na+/K+ transporting subunit beta 1)
- RAP1B (RAP1B, member of RAS oncogene family)
- APBB2 (amyloid beta precursor protein binding family B member 2)
- DERA (deoxyribose-phosphate aldolase)
- HMGA1 (high mobility group AT-hook 1)
- RBM39 (RNA binding motif protein 39)
- NKTR (natural killer cell triggering receptor)
- DLG1 (discs large MAGUK scaffold protein 1)
- FNDC3B (fibronectin type III domain containing 3B)
- RNF145 (ring finger protein 145)
- RPLP2 (ribosomal protein lateral stalk subunit P2)
- EHF (ETS homologous factor)
- ITFG1 (integrin alpha FG-GAP repeat containing 1)
- FAM13A (family with sequence similarity 13 member A)
- PHLDA1 (pleckstrin homology like domain family A member 1)
- NT5C2 (5'-nucleotidase, cytosolic II)
- ANK3 (ankyrin 3)
- RPL26 (ribosomal protein L26)
- TRIM2 (tripartite motif containing 2)
- NBAS (NBAS subunit of NRZ tethering complex)
- EXOC1 (exocyst complex component 1)
- RPS19 (ribosomal protein S19)
- MED13L (mediator complex subunit 13L)
- RPL37A (ribosomal protein L37a)
- COG5 (component of oligomeric golgi complex 5)
- BIRC6 (baculoviral IAP repeat containing 6)
- S100P (S100 calcium binding protein P)
- MYOF (myoferlin)
- PKM (pyruvate kinase M1/2)
- ETNK1 (ethanolamine kinase 1)
- TAS2R14 (taste 2 receptor member 14)
- GSK3B (glycogen synthase kinase 3 beta)
- TMEM135 (transmembrane protein 135)
- ZNF292 (zinc finger protein 292)
- IER3 (immediate early response 3)
- DDB2 (damage specific DNA binding protein 2)
- NF1 (neurofibromin 1)
- TNKS (tankyrase)
- ARHGAP32 (Rho GTPase activating protein 32)
- ITGB4 (integrin subunit beta 4)
- CDC42BPA (CDC42 binding protein kinase alpha)
- SLC20A1 (solute carrier family 20 member 1)
- MAML2 (mastermind like transcriptional coactivator 2)
- TRA2A (transformer 2 alpha homolog)
- ZMYM2 (zinc finger MYM-type containing 2)

Gene list: Triamcinolone_LS 180
Triamcinolone perturbation in LS 180 cell line (Tahoe Therapeutics)
